Organism: Homo sapiens
Source: Enrichr library Old CMAP
Set type: genes differentially expressed after treatment with a drug or compound
Resource: http://www.broadinstitute.org/cmap/

Up-regulated or higher (100):
- TMEM242 (transmembrane protein 242)
- SLC24A1 (solute carrier family 24 member 1)
- PPP4R4 (protein phosphatase 4 regulatory subunit 4)
- ADAM7 (ADAM metallopeptidase domain 7)
- PI4K2A (phosphatidylinositol 4-kinase type 2 alpha)
- ATF7IP (activating transcription factor 7 interacting protein)
- CALML3 (calmodulin like 3)
- POMT2 (protein O-mannosyltransferase 2)
- PGR (progesterone receptor)
- TMPRSS4 (transmembrane serine protease 4)
- SPTAN1 (spectrin alpha, non-erythrocytic 1)
- DNPH1 (2'-deoxynucleoside 5'-phosphate N-hydrolase 1)
- MXD3 (MAX dimerization protein 3)
- PC (pyruvate carboxylase)
- POFUT1 (protein O-fucosyltransferase 1)
- KHDRBS3 (KH RNA binding domain containing, signal transduction associated 3)
- KCTD13 (potassium channel tetramerization domain containing 13)
- WWP2 (WW domain containing E3 ubiquitin protein ligase 2)
- VIPR2 (vasoactive intestinal peptide receptor 2)
- KEL (Kell metallo-endopeptidase (Kell blood group))
- UBXN1 (UBX domain protein 1)
- BCAM (basal cell adhesion molecule (Lutheran blood group))
- RFTN1 (raftlin, lipid raft linker 1)
- GSK3A (glycogen synthase kinase 3 alpha)
- MIER2 (MIER family member 2)
- GAD1 (glutamate decarboxylase 1)
- NF1 (neurofibromin 1)
- ERN2 (endoplasmic reticulum to nucleus signaling 2)
- COA1 (cytochrome c oxidase assembly factor 1)
- SV2C (synaptic vesicle glycoprotein 2C)
- POLR1F (RNA polymerase I subunit F)
- ATOSB (atos homolog B)
- GSPT1 (G1 to S phase transition 1)
- SYNE3 (spectrin repeat containing nuclear envelope family member 3)
- ZNF155 (zinc finger protein 155)
- CDH2 (cadherin 2)
- SLC2A11 (solute carrier family 2 member 11)
- EXOG (exo/endonuclease G)
- NREP (neuronal regeneration related protein)
- SLC16A3 (solute carrier family 16 member 3)
- LRRC23 (leucine rich repeat containing 23)
- MYOF (myoferlin)
- NPC1 (NPC intracellular cholesterol transporter 1)
- TRIM22 (tripartite motif containing 22)
- CAMK1 (calcium/calmodulin dependent protein kinase I)
- CLEC1A (C-type lectin domain family 1 member A)
- ZMIZ2 (zinc finger MIZ-type containing 2)
- CCL16 (C-C motif chemokine ligand 16)
- SSTR5 (somatostatin receptor 5)
- SAFB (scaffold attachment factor B)
- PENK (proenkephalin)
- AHNAK (AHNAK nucleoprotein)
- UTRN (utrophin)
- PLEC (plectin)
- DNM3 (dynamin 3)
- CPS1 (carbamoyl-phosphate synthase 1)
- RNF19B (ring finger protein 19B)
- RPL23AP32 (ribosomal protein L23a pseudogene 32)
- WNT10B (Wnt family member 10B)
- ZNF639 (zinc finger protein 639)
- GOLGA8A (golgin A8 family member A)
- SDHB (succinate dehydrogenase complex iron sulfur subunit B)
- NFX1 (nuclear transcription factor, X-box binding 1)
- APOM (apolipoprotein M)
- SLC24A3 (solute carrier family 24 member 3)
- NRF1 (nuclear respiratory factor 1)
- TMEM212 (transmembrane protein 212)
- TOP3A (DNA topoisomerase III alpha)
- SAFB2 (scaffold attachment factor B2)
- OSBPL10 (oxysterol binding protein like 10)
- ARHGAP35 (Rho GTPase activating protein 35)
- TEX13B (testis expressed 13B)
- SOS2 (SOS Ras/Rho guanine nucleotide exchange factor 2)
- FBXO41 (F-box protein 41)
- LPCAT4 (lysophosphatidylcholine acyltransferase 4)
- VDR (vitamin D receptor)
- KCNJ4 (potassium inwardly rectifying channel subfamily J member 4)
- MED18 (mediator complex subunit 18)
- KATNB1 (katanin regulatory subunit B1)
- PLK4 (polo like kinase 4)
- HOXC10 (homeobox C10)
- LIG3 (DNA ligase 3)
- KCNK5 (potassium two pore domain channel subfamily K member 5)
- ARK2N (arkadia (RNF111) N-terminal like PKA signaling regulator 2N)
- TMLHE (trimethyllysine hydroxylase, epsilon)
- TRAF3IP2 (TRAF3 interacting protein 2)
- SPTLC2 (serine palmitoyltransferase long chain base subunit 2)
- PTPN11 (protein tyrosine phosphatase non-receptor type 11)
- MDM2 (MDM2 proto-oncogene)
- GDAP1 (ganglioside induced differentiation associated protein 1)
- PARD6B (par-6 family cell polarity regulator beta)
- FMO5 (flavin containing dimethylaniline monoxygenase 5)
- MST1R (macrophage stimulating 1 receptor)
- ZNF362 (zinc finger protein 362)
- ACAA2 (acetyl-CoA acyltransferase 2)
- MUC1 (mucin 1, cell surface associated)
- AMPD1 (adenosine monophosphate deaminase 1)
- CAMK4 (calcium/calmodulin dependent protein kinase IV)
- PLA2G6 (phospholipase A2 group VI)
- FUT6 (fucosyltransferase 6)

Down-regulated or lower (100):
ABTB2, CFAP45, C1orf159, ZNF747, CASP3, DNMT3A, GNAZ, RPRD2, IPO8, MFSD12, CNGB3, FAM184A, SLC3A1, LOC100288640, FBXL2, ACSF2, ATG16L1, NOCT, RAB3IL1, PTPN9, CRYBB2P1, CDK20, FAM186A, LZTS3, KATNIP,
PCDHB3, RIGI, PTDSS2, KIF13A, ZNF205, CBX8, VPS33A, POPDC3, RLN1, FLCN, PARVA, ARHGEF16, ABCF3, TFAP4, H2AC16, INCENP, C1QTNF3, SNHG3, SYNC, ITGA3, BAG4, TMEM53, ZSCAN31, NCALD, STRN,
ACTL8, ATAD3A, ZNF365, SEMA4A, PNPLA6, ATP6V0A4, SECTM1, ATP13A2, TTLL1, GCNT1, LOC729991, TRNAU1AP, TSSC4, EVPL, DNM1, TRIM66, INPP1, TPRA1, URM1, ALOX12P2, DYNC2H1, GADD45G, GATB, CORT, SPINK5,
ZNF34, MAGEA6, RASSF8, STX1A, TRPM4, STON1, INPP5E, ATP10D, SKIC2, KIAA0319L, MTSS2, VCPIP1, DAGLA, ADAM15, LINC01963, WLS, PLEKHA6, ZNF423, TIMM50, CHST7, MAN2C1, VEGFC, YJU2B, LRRC8E, NPM3

Set: methanthelinium bromide-3560
